Pentamidine-18 mg/kg in Saline-Rat-Bone marrow-1d
Rattus norvegicus, Enrichr library DrugMatrix

Set type: genes differentially expressed in rat or human cells and tissues after a compound
Resource: https://ntp.niehs.nih.gov/drugmatrix/

Up-regulated or higher (263):
Abcb10, Acsl4, Acta2, Acyp1, Akap8l, Amfr, Ap2m1, Ap3b1, Araf, Arap1, Arf4, Arf5, Armc8, Arpp21, Arrb2, Atp5mc3, Atp6ap2, Azi2, Bach1, Banf1, Btf3, C17h6orf62-ps1, C1h9orf85, Canx, Capn15,
Cavin2, Cbln2, Ccdc136, Ccnl1, Ccnt2, Cd53, Cdc25b, Cdk19, Cdr2, Cfl1, Chkb, Chst10, Chst12, Clcn1, Clu, Cnot8, Col14a1, Copa, Cops4, Cotl1, Cox18, Cox5a, Cr1l, Csrp1, Ctla2a,
Cxcl12, Cxxc5, Cyp51, Daam1, Dapk1, Dazap1, Ddx6, Dhrs11, Diaph1, Dock8, Dot1l, Dpp7, Dusp2, Dusp7, Dut, Endod1, Esam, F5, Faap24, Fam117a, Fam76a, Fbxo11, Fermt3, Fgl2, Fhl1,
Fibp, Flna, Fnbp4, Furin, Fxr2, Galnt2, Ghdc, Glcci1, Glod5, Gnb1, Gp5, Gpnmb, Grm1, Gsta2, Gsta3, Gtpbp2, H1f0, Hand1, Hck, Hectd1, HIAT1, Hmga2, Hnrnpa1, Hp, Hrg,
Hsbp1, Hsd17b7, Hspa5, Ibsp, Igfbp5, Il12a, Impact, Incenp, Inhbe, Ip6k1, Irf9, Pnp, Kmt2b, Kmt5c, Lat, Lcp1, Ldha, Ldhal1, Lgals1, Lgals3bp, Lgalsl, Lig1, LOC100912041, LOC685548, Lyz2,
Macroh2a1, Map2k1, Ebf3, Marchf6, Mau2, Med1, Mgat3, Mgst1, Minpp1, Mknk1, Mllt10, Mmp2, Mpnd, Mrps5, Mtarc1, Myh9, Myo9b, Mypop, Ncln, Nisch, Nkg7, Nme1, Nptxr, Npy, Numa1,
Nup153, Nup210, Ogt, P2rx1, Pabir1, Pan3, Pcmtd2, Pcyt1a, Pdia3, Pdlim1, Pecr, Pgam1, Pik3cd, Pklr, Pla1a, Plac8, Pld2, Plekhb1, Popdc2, Ppif, Ppp1r9b, Prc1, Prph, Psmd2, Pth2r,
Ptpn11, Ptpn18, Ptprj, Pts, Rab29, Rai14, Ralbp1, Raly, Rasa3, Rb1, Rbm18, Rbm39, Rbpms2, Rere, Rfx7, RGD1561181, Rock2, Rpl10a, Rps19, Rps8, S100a9, Scamp2, Scn4a, Sec11a, Selenop,
Selp, Senp6, Septin5, Sert1, Sh2b1, Shprh, Slc37a4, Slc38a2, Smad5, Smap2, Sms, Snw1, Snx3, Son, Sppl3, Sptbn1, Srgn, Srrm2, Srsf11, Srsf5, Stk10, Stk38, Swi5, Sypl1, Tacr1,
Tagln2, Taldo1, Tardbp, Tfrc, Thada, Tln1, Tmed9, Tmem14c, Tmem151a, Tmpo, Tnfsf13, Tollip, Tpcn1, Tpm2, Tpm4, Tpt1, Trappc13, Triobp, Tsc22d4, Ttn, Ttyh3, Tyrobp, Uhrf2, Usp33, Vamp2,
Vcam1, Vim, Vps51, Vwf, Wdr13, Xab2, Ypel4, Zbtb7a, Zc3h7a, Zcchc7, Zfand2b, Zfc3h1, Zfp469

Down-regulated or lower (337):
Abtb1, Abtb2, Acly, Acsl3, Akap4, Akr1a1, Alad, Alas2, Aldh3a2, Alox15, Anapc11, Anapc15, Anapc2, Ankmy2, Anp32e, Anxa1, Arl4a, Asb6, Atg101, Atp5f1a, Atp5f1c, Atp5mc1, Atp5mf, Atp5po, B3GNT1,
Baz1b, Bcas2, Bloc1s2, Bnip3l, Bola1, Bola3, Bpgm, Brd7, Btg2, Bud31, C1h11orf58, Ca2, Calm2, Calm3, Capg, Carhsp1, Ccdc59, Ccl6, Ccni, Cd74, Cdc42, Cdca8, Cdk1, Cdkn3, Cdv3l1,
Cenpt, Chchd3, Churc1, Ciao2a, Cib1, Clk3, Clk4, Clns1a, Cmpk1, Cnn2, Cnp, Cog2, Col1a1, Col9a2, Commd6, Copb2, Cops6, Cops9, Copz1, Cox17, Cox7a2l, Cox7b, Coxfa4l3, Creg1, Creld2,
Csde1, Ctbp1, Ctnnbl1, Ctsh, Cycs, Dctpp1, Ddx39a, Dhrs1, Dnajc9, Dohh, Eef1g, Ehd1, Eif2s1, Eif2s2, Eif3h, Eif4a1, Emb, Emc10, Emg1, Eri1, Etf1, Etfb, Etnk1, Ewsr1, Exosc4,
Exosc7, Fam111a, Farsb, Fastkd2, Fbl, Fbxo7, Fcna, Fech, Fem1b, Fth1, G3bp2, Gata1, Gclm, Gda, Ggh, Gjd2, Gpsm3, Gripap1, Grk2, Grpel1, Gspt1, H2az2, Haus7, Hdac1, Hddc2,
Hemgn, Hk1, Hmgb1, Hmgb2, Hmgn1, Hnrnpk, Hnrnpm, Hspa8, Hspe1, Ifrd2, Irak1, Irf7, Isca1, Itm2c, Itpa, Ivd, Jchain, Kansl1l, Kgd4, Khk, Kif15, Lamp1, Lamtor2, Lamtor4, Lcn2,
Limd2, LOC120102456, LOC366772, Lrg1, Lsm5, Lsp1, Lyar, Lyl1, Lypla2, Maf1, Map4k3, Mdh2, Med25, Memo1, Mif, Mki67, Mkrn1, Mmp14, Mmp9, Mpp1, Mpst, Mrpl17, Mrpl18, Mrpl28, Mrpl32,
Mrpl43, Mrpl45, Mrps12, Mrps23, Mrps35, Msrb1, Mvd, Nap1l4, Ncaph2, Ncbp1, Ndufa10l1, Ndufa5, Ndufb10, Ndufb11, Ndufb7, Ndufb8, Ndufs7, Nfyb, Ngdn, Nlgn2, Nop58, Npm1, Nsa2, Nsun2, Nudt16l1,
Nup35, Nup93, Nxt1, Ola1, Ostf1, Papola, Papolb, Park7, Pcbp1, Pgls, Pglyrp1, Phb2, Phospho1, Pias1, Plbd1, Plcl2, Polr2g, Pop7, Ppa1, Ppp1cb, Prdx1, Prdx2, Prelid1, Prf1, Prg2,
Prkd3, Prps1, Prr13, Psma2, Psma4, Psmb3, Psmb4, Psmc2, Psmc4, Psmd13, Psmd4, Psme1, Psme2, Psme4, Ptpn6, Ptpro, Puf60, Ran, Rassf5, Rbbp7, Rbm17, Rec114, Rfc1, Rfc2, RGD1564906,
Rnaset2, Rnf10, Rnpep, Rnps1, Rpia, Rpl12, Rpl23, Rpl32, Rpl35a, Rpl39, Rpl6, Rps10, Rps11, Rps15, Rps3a, Rps5, Rps6, Rsad2, Rsl1d1, RT1-Da, RT1-DMb, Rtl8a, Sae1, Samm50, Sap18,
Sdf4, Sdhb, Selenoh, Selenow, Serbp1, Serp1, Sf3b2, Slc7a5, Smox, Snrpb, Snrpel1, Snx2, Sod1, Sparc, Spc24, Spop, Stmn1, Stmp1, Sumo3, Supt16h, Tbca, Tcp1, Tcp11l2, Thoc5, Timm13,
Tmem134, Tmem147, Tmem223, Tmem256, Tmem50a, Tnfsf12, Tprg1l, Tram1, Trir, Tspan8, Tuba1b, Tubb4b, Tubb5, Txnip, Uba2, Ube2b, Ube2l6, Ube2r2, Ubl4a, Ubqln4, Ucp2, Uqcrh, Urah, Urod, Use1,
Vdac2, Vdac3, Vps4a, Vsir, Xpo7, Ybx1, Ybx3, Ypel3, Ythdf1, Zfand6, Zmat2, Zup1
